# GRK6

Organism: Homo sapiens
Source: CM4AI KOLF21J CRISPRi Gene Perturbation Atlas, Harmonizome

Up-regulated genes (242):
AQP5, TMEM275, ULBP1, PARP14, GTF2F2, FAM110D, RASSF10, PRR20G, BAHCC1, MEP1A, TSPAN11, CHTF8, CFHR5, SNX2, BBS9, GRM2, PNPLA1, GATA5, APOL6, IL32, WNT16, COLEC10, CTSS, HERPUD1, PTCH1,
POLR3C, MEPE, TXLNB, WNT8A, LLPH, SLC6A20, A4GNT, GLOD5, SMCO1, SLC36A2, SPACA1, TGM6, PRSS33, CHRNB2, TLDC2, ASB12, FLT4, GATM, TMPRSS15, TYROBP, PI16, DYDC1, SEPTIN14, GSTA1, RERG,
TSPO2, BANF2, LYVE1, DNASE2B, IL17C, SLC6A5, KLK9, THBS4, CLTB, SPMIP7, CHRNE, ZNF10, ECM1, P2RX7, LCTL, PRSS37, CELA2A, ZBTB18, NEURL3, SIGLEC5, PGAM4, CXCL11, TSLIG3B, CD6, TP53AIP1,
CNR2, KLF4, KLHL41, NAPSA, CAPN10, ZACN, CREB3L3, OR9Q1, CBX8, SPATA4, RAB40AL, SPINK13, LRRC74B, SPACA7, SIGLEC11, GZMM, KCNA7, GPR78, STXBP2, IL22RA2, INHBB, TMEM176B, RLN3, GLG1, LY96,
APOL1, CFAP45, SERINC5, MYEOV, HAS1, ACY3, ENDOU, APCDD1, CD3E, HVCN1, C22orf42, TMEM52B, RGS13, MYOZ2, OCRL, SLCO2B1, NBPF26, PCDHA2, RTP4, CCR7, IGFL3, SPEM1, TNFSF8, DEFB134, CHST1,
SMOC2, AURKC, MYH7B, IDO1, PTPRC, ISL2, CREM, EGFL7, GPR173, CDX2, FGF10, LAMB2, WNT4, LDLRAD2, NAXD, ASTL, USP26, CREBBP, YY2, FAM163A, ASB16, STMN4, NKX6-1, ZDHHC24, GOLGA6D,
SERPINB5, CIROP, ANXA10, SHCBP1L, KLLN, NOTCH2NLR, ADPGK, RNF14, GAD1, UBXN7, ADRA1B, VAT1L, TMDD1, ENSA, ALOX5AP, GNAT3, TAS2R19, GCGR, CCDC17, AOC3, FAM234A, APOBEC1, BSND, HS3ST6, SULT2A1,
PCDHB12, DUOXA1, AVP, AKR1B10, OR5B2, DAPP1, ZNF556, DDIAS, LHX2, CPNE6, GFPT2, SCNN1D, ARHGAP19, ZNF814, PDE7A, HIGD2B, IL37, CLDN9, CALHM4, TMIGD2, LRRC53, NXPE1, SPINT4, BCL2A1, JAML,
MSLN, TTC21A, MYMK, APOD, EZHIP, TWIST1, OR5V1, MRPL58, CHST5, FAM209A, PDE7B, ACTL8, ACKR1, C17orf113, FAM229A, GRK7, IL17REL, RASAL1, TNR, ROPN1L, TSPAN32, CCDC181, JMJD6, PTGR3, LPAR5,
ODF1, INSRR, MRPL36, GJD2, SPMIP3, GRM1, AFM, ZNF648, TWNK, XKR3, NLRP6, ITGB7, TNFRSF18, OASL, TECRL, PDK4, TMEM215
